Liver RNA M16 Module (Lightcyan) PMID26900923
Homo sapiens, Enrichr library HDSigDB Human 2021

Study: PMID:26900923
Set type: gene signatures collected for Huntington's disease research
Resource: https://www.hdinhd.org/

Genes (117):
- ANKLE1 (ankyrin repeat and LEM domain containing 1)
- ANLN (anillin, actin binding protein)
- ARHGAP11A (Rho GTPase activating protein 11A)
- ARHGEF39 (Rho guanine nucleotide exchange factor 39)
- ASF1B (anti-silencing function 1B histone chaperone)
- ASPM (assembly factor for spindle microtubules)
- AURKA (aurora kinase A)
- AURKB (aurora kinase B)
- BARD1 (BRCA1 associated RING domain 1)
- BUB1 (BUB1 mitotic checkpoint serine/threonine kinase)
- BUB1B (BUB1 mitotic checkpoint serine/threonine kinase B)
- CCNA2 (cyclin A2)
- CCNB1 (cyclin B1)
- CCNB2 (cyclin B2)
- CDC20 (cell division cycle 20)
- CDC25C (cell division cycle 25C)
- CDC6 (cell division cycle 6)
- CDCA2 (cell division cycle associated 2)
- CDCA3 (cell division cycle associated 3)
- CDCA5 (cell division cycle associated 5)
- CDCA8 (cell division cycle associated 8)
- CDK1 (cyclin dependent kinase 1)
- CDKN3 (cyclin dependent kinase inhibitor 3)
- CENPA (centromere protein A)
- CENPE (centromere protein E)
- CENPF (centromere protein F)
- CENPI (centromere protein I)
- CEP55 (centrosomal protein 55)
- CHAF1A (chromatin assembly factor 1 subunit A)
- CIP2A (cellular inhibitor of PP2A)
- CKAP2 (cytoskeleton associated protein 2)
- CKAP2L (cytoskeleton associated protein 2L)
- CLSPN (claspin)
- DIAPH3 (diaphanous related formin 3)
- DLGAP5 (DLG associated protein 5)
- DTL (denticleless E3 ubiquitin protein ligase adapter)
- ECT2 (epithelial cell transforming 2)
- EME1 (essential meiotic structure-specific endonuclease 1)
- ERCC6L (ERCC excision repair 6 like DNA helicase)
- ESCO2 (establishment of sister chromatid cohesion N-acetyltransferase 2)
- ESPL1 (extra spindle pole bodies like 1, separase)
- FANCD2 (FA complementation group D2)
- FIGNL1 (fidgetin like 1)
- FOXM1 (forkhead box M1)
- GINS2 (GINS complex subunit 2)
- HMMR (hyaluronan mediated motility receptor)
- INCENP (inner centromere protein)
- IQGAP3 (IQ motif containing GTPase activating protein 3)
- KIF11 (kinesin family member 11)
- KIF14 (kinesin family member 14)
- KIF15 (kinesin family member 15)
- KIF18B (kinesin family member 18B)
- KIF20A (kinesin family member 20A)
- KIF20B (kinesin family member 20B)
- KIF22 (kinesin family member 22)
- KIF2C (kinesin family member 2C)
- KIF4A (kinesin family member 4A)
- KIF4B (kinesin family member 4B)
- KIFC1 (kinesin family member C1)
- KNL1 (kinetochore scaffold 1)
- KNTC1 (kinetochore associated 1)
- LIG1 (DNA ligase 1)
- MAD2L1 (mitotic arrest deficient 2 like 1)
- MAP4K1 (mitogen-activated protein kinase kinase kinase kinase 1)
- MCM2 (minichromosome maintenance complex component 2)
- MCM3 (minichromosome maintenance complex component 3)
- MCM5 (minichromosome maintenance complex component 5)
- MCM6 (minichromosome maintenance complex component 6)
- MELK (maternal embryonic leucine zipper kinase)
- MKI67 (marker of proliferation Ki-67)
- MMS22L (MMS22 like, DNA repair protein)
- MYBL1 (MYB proto-oncogene like 1)
- NCAPG (non-SMC condensin I complex subunit G)
- NCAPH (non-SMC condensin I complex subunit H)
- NDC80 (NDC80 kinetochore complex component)
- NEIL3 (nei like DNA glycosylase 3)
- NEK2 (NIMA related kinase 2)
- NEURL1B (neuralized E3 ubiquitin protein ligase 1B)
- NSL1 (NSL1 component of MIS12 kinetochore complex)
- NUF2 (NUF2 component of NDC80 kinetochore complex)
- NUSAP1 (nucleolar and spindle associated protein 1)
- OIP5 (Opa interacting protein 5)
- PARPBP (PARP1 binding protein)
- PBK (PDZ binding kinase)
- PCLAF (PCNA clamp associated factor)
- PIF1 (PIF1 5'-to-3' DNA helicase)
- PKMYT1 (protein kinase, membrane associated tyrosine/threonine 1)
- PLK1 (polo like kinase 1)
- PLK4 (polo like kinase 4)
- POLQ (DNA polymerase theta)
- PRC1 (protein regulator of cytokinesis 1)
- PRR11 (proline rich 11)
- RACGAP1 (Rac GTPase activating protein 1)
- RAD51 (RAD51 recombinase)
- RAD51AP1 (RAD51 associated protein 1)
- RAD54L (RAD54 like)
- SGO1 (shugoshin 1)
- SGO2 (shugoshin 2)
- SHCBP1 (SHC binding and spindle associated 1)
- SKA1 (spindle and kinetochore associated complex subunit 1)
- SMC2 (structural maintenance of chromosomes 2)
- SMC4 (structural maintenance of chromosomes 4)
- SPAG5 (sperm associated antigen 5)
- STIL (STIL centriolar assembly protein)
- STMN1 (stathmin 1)
- TACC3 (transforming acidic coiled-coil containing protein 3)
- TEDC1 (tubulin epsilon and delta complex 1)
- TICRR (TOPBP1 interacting checkpoint and replication regulator)
- TOP2A (DNA topoisomerase II alpha)
- TPX2 (TPX2 microtubule nucleation factor)
- TRIM59 (tripartite motif containing 59)
- TRIP13 (thyroid hormone receptor interactor 13)
- TROAP (trophinin associated protein)
- TTK (TTK protein kinase)
- UBE2C (ubiquitin conjugating enzyme E2 C)
- UHRF1 (ubiquitin like with PHD and ring finger domains 1)
- ZWILCH (zwilch kinetochore protein)
